Hcc driver candidates representative gene, PMC6470669 (Table1)
Homo sapiens, Enrichr library Table Mining of CRISPR Studies

Study: PMC6470669
Set type: hits from tables of published CRISPR screens

Genes (29):
ACVR2A, ADH1B, ARID1A, ARID2, AXIN1, BRD7, CCND1, CDKN1A, CDKN2A, CDKN2B, CTNNB1, CYP2E1, FCRL1, FGF19, G6PC1, HNRNPA2B1, KRT10-AS1, MAP2K3, MEN1, NCOR1, NFE2L2, PTEN, RB1, RPS6KA3, SRCAP,
TERT, TP53, TSC1, TSC2
